Organism: Homo sapiens
Source: Enrichr library LINCS L1000 Chem Pert
Set type: genes differentially expressed after treatment with a drug or compound
Resource: https://clue.io/

Up-regulated or higher (101):
AAK1, ABAT, ABCA5, ADAM11, ADH5, AFP, ALDH7A1, ANKRD17, APLNR, ARID5B, ATP11A, ATP1A1, ATP2B3, ATP6V0A2, BATF, BAX, BCLAF1, BRWD1, BTF3P11, C11orf71, C5, CACNG4, CACNG5, CAMSAP1, CAPN10,
CARMIL1, CCDC59, CCL25, CCND2, CCR9, CD244, CD33, CD44, CGGBP1, CHD8, CLDN7, CLEC4A, CMAS, CRBN, CXCR4, CYP46A1, DENR, DNAH17, DNTTIP2, DSG2, DTNA, DYRK1B, EIF1AX, EIF4B, EMC7,
EP400, EPHA3, ERG, FAM149B1, FBXO9, FTSJ1, GNRHR, GUF1, HAVCR1, HDAC6, HIGD1B, HNF4G, HOMER2, IL13RA1, IL6ST, JPT2, KCNMA1, KIF18B, KIF5C, KLHL35, KRT10, KRTAP9-9, LAP3, LSM14A, MNAT1,
NAXD, NFIB, NOTCH1, NPC1, NPHS1, NPHS2, NPRL3, NR0B1, NR0B2, NR3C1, ODAD2, PHKB, PRCP, PTK2B, RAD50, RASA1, SLC5A6, SMNDC1, SOS2, SPAG7, TG, TM9SF1, TSKU, UBQLN2, UTP14A,
ZWINT

Down-regulated or lower (67):
ABCE1 ACSL5 ACTL7A AK2 ALOX5 ANG APOC4 ARHGEF2 ASGR2 ATP6V1D ATXN7L1 B3GALT2 BCKDHB BGN BRCA2 CARHSP1 CBLB CCDC85C CCDC88A CHST3 CLN5 CNNM3 CYP2C9 DAXX DDX19A
DDX3Y DICER1 DNAJB1 DPP6 EED ETV5 FAM182B FGFR2 FXYD5 GABRR2 GAS7 GATA2 GATA3 GPLD1 GYG2 H2AZ2 H2BC21 IGFBP1 IGFBP2 IGSF3 IL16 ITPR2 KAZN KLHL26 LEF1
NGRN PDIA6 PDLIM1 PFKL PKLR RAB27A TAPBPL TERF1 TNFRSF21 WDTC1 ZNF783 ZNF787 ZNF79 ZNHIT2 ZNHIT3 ZNHIT6 ZSCAN12

Gene list: CPC006 TYKNU 6H-salermide-120.0
